Gene list: CPC004 VCAP 24H-phenolphthalein-10.0
Species: Homo sapiens
Database: Enrichr library LINCS L1000 Chem Pert
Set type: genes differentially expressed after treatment with a drug or compound
Resource: https://clue.io/

Up-regulated or higher (30):
ACSF2, ADO, AKR1C3, AKT1, ATG9A, AURKA, BIN3-IT1, CALU, CCDC144A, CCL5, CDKN2D, CIB2, CNPY3, CREB1, CRY2, DAG1, DDB1, DDX4, DPY19L4, DUSP7, GLI2, IQGAP1, MPC2, NET1, NRF1,
PKIG, PLS1, PTPRC, ZKSCAN5, ZNF451

Down-regulated or lower (34):
- ADCY7 (adenylate cyclase 7)
- ADGRE3 (adhesion G protein-coupled receptor E3)
- ADRB2 (adrenoceptor beta 2)
- AFF1 (ALF transcription elongation factor 1)
- ALDH18A1 (aldehyde dehydrogenase 18 family member A1)
- ALDOB (aldolase, fructose-bisphosphate B)
- ARF6 (ARF GTPase 6)
- BCAR3 (BCAR3 adaptor protein, NSP family member)
- BCR (BCR activator of RhoGEF and GTPase)
- BTD (biotinidase)
- BTN3A1 (butyrophilin subfamily 3 member A1)
- CEP290 (centrosomal protein 290)
- COA1 (cytochrome c oxidase assembly factor 1)
- DEGS1 (delta 4-desaturase, sphingolipid 1)
- DENR (density regulated re-initiation and release factor)
- FUBP1 (far upstream element binding protein 1)
- GRK3 (G protein-coupled receptor kinase 3)
- GUCY1A2 (guanylate cyclase 1 soluble subunit alpha 2)
- HMOX2 (heme oxygenase 2)
- ILRUN (inflammation and lipid regulator with UBA-like and NBR1-like domains)
- KIFBP (kinesin family binding protein)
- LYRM1 (LYR motif containing 1)
- METRN (meteorin, glial cell differentiation regulator)
- MTCL1 (microtubule crosslinking factor 1)
- MYL9 (myosin light chain 9)
- OPLAH (5-oxoprolinase, ATP-hydrolysing)
- PIN1 (peptidylprolyl cis/trans isomerase, NIMA-interacting 1)
- PPFIBP2 (PPFIB scaffold protein 2)
- SHB (SH2 domain containing adaptor protein B)
- STXBP2 (syntaxin binding protein 2)
- TGFBR2 (transforming growth factor beta receptor 2)
- VIPAS39 (VPS33B interacting protein, apical-basolateral polarity regulator, spe-39 homolog)
- YJU2 (YJU2 splicing factor homolog)
- ZNF83 (zinc finger protein 83)
